Organism: Homo sapiens
Source: Enrichr library LINCS L1000 Chem Pert Consensus Sigs
Set type: genes differentially expressed after treatment with a drug or compound
Resource: https://maayanlab.cloud/sigcom-lincs/#/Download

Up-regulated or higher (242):
AFG2B, AKAP8L, ALKBH1, AMOTL2, APOLD1, AREG, ARHGAP29, ARID4B, ARID5B, ATAD2B, ATF1, ATF3, ATF7IP, AURKA, BATF, BAZ1A, BAZ2B, BHLHE40, BIRC3, BUB1, CADM1, CCL2, CCN1, CDC20, CDCA8,
CDK17, CDKN2AIP, CDKN3, CEBPZ, CENPE, CENPU, CEP350, CFLAR, CHD9, CHIC2, CHMP4A, CLK4, CNOT4, COG4, CSTF3, CYP1A1, DAAM1, DCAF10, DDX10, DDX56, DDX60, DHX15, DLC1, DLGAP5, DNAJB2,
DNMBP, DNTTIP2, DPP8, DR1, DUSP10, EFNA1, EGR1, EGR2, EIF2B2, ELF1, EMC9, EPHA4, ERBB4, EREG, ETS1, FAM193A, FAM216A, FBXO28, FILIP1L, FIP1L1, FLRT3, GADD45A, GADD45B, GALE, GATM,
GBP1, GEM, GGNBP2, GPN2, GTPBP4, HCFC2, HES1, HJURP, HMMR, HOPX, HSPBAP1, IFIH1, IGF2BP3, IKBKE, ING3, INTS12, INTS6, IRS1, IRS2, JUN, KDM5B, KIF18A, KIF20A, KIN, KLF10,
KLF6, KMO, KMT5B, KRCC1, KYNU, LIF, LIMA1, LMO3, LPXN, LRIG1, LYST, MED13, MED13L, MICU2, MID1, MNAT1, MYC, NAA15, NAA16, NCAPG, NFE2L2, NFKB1, NFKB2, NFKBIA, NFKBIB,
NFKBIE, NGDN, NOC3L, NOL11, NOVA1, NR1D2, NR3C1, NRIP1, NUP88, NVL, ORC5, OXLD1, PAN2, PCF11, PDGFC, PER1, PER2, PFDN2, PHLDA1, PHLPP1, PIBF1, PLK1, POLR3C, PPM1D, PPP1R10,
PPP1R12A, PSPC1, PTBP2, RAE1, RASGRP1, RBKS, RBM34, RCHY1, RCOR3, RELB, REV3L, RFTN1, RGCC, RIOK2, RLF, RNF111, RNF128, RPF1, RPP38, RRP12, RRP15, RRS1, RSRC2, RUVBL1, SAMD4A,
SCAF8, SCYL3, SDC4, SETD2, SETDB1, SFTPB, SIK3, SIRT1, SLC16A6, SMC4, SNAPC1, SNW1, SOX9, SPDL1, SPEN, SPINK1, SRSF11, STARD13, SUPT20H, SWAP70, TACC3, TAF2, TASOR2, TCF12, TESC,
TEX10, THUMPD2, TIMM9, TIPARP, TKTL1, TLK2, TM4SF4, TMEM131L, TMPRSS3, TNC, TNFRSF12A, TNIK, TNS3, TOGARAM1, TP53BP2, TPSAB1, TPSB2, TRMT13, TUFT1, TUT7, U2SURP, UBA2, UBR4, UIMC1, UPF2,
UPF3B, USP15, UTP14A, WDR26, WDR33, WEE1, YTHDC1, YY1AP1, ZBTB16, ZEB1, ZFR, ZHX2, ZMYM2, ZNF410, ZNF451, ZNF804A, ZNHIT6

Down-regulated or lower (248):
HSPA8, AMIGO2, FGFR1, ALDOC, SLC39A6, PLBD1, ALDH5A1, RCN2, ZDHHC7, MKNK2, SEL1L3, NUPR1, IQSEC1, HSPA5, ABHD2, LTA4H, TPBG, INSIG1, APOL1, METTL9, FKBP11, SELENOP, GCLM, GPD1L, HMOX1,
PTDSS1, EIF4EBP1, TUBB, HSPA1A, PLAT, TMEM109, TMEM268, RNASET2, TPST2, XPOT, AKR1C2, TMEM97, PSAT1, SCPEP1, GNPTAB, MTHFD2, RPN2, IDI1, BCAT1, CALHM2, CAPG, CHST15, HERPUD1, PGK1, DYNLT3,
LPCAT4, PPIB, FABP5, NDRG3, TKT, PSAP, SQLE, HSPA6, PCYOX1, CHAC1, RSRP1, LRP8, B4GAT1, SCGB2A1, GPI, SEL1L, SLC25A6, THBS2, CRABP2, CEMIP, FDPS, NEFH, CCNG1, RCN1, TRIB3,
KBTBD11, OAT, ADIRF, STEAP1, NAGA, GPR137B, CD99, ASS1, GABRP, HSPE1, PTGIS, WFS1, ACOT7, TSPAN13, MSMO1, NPTX2, GSR, PROM1, DNAJB9, MPZL1, GNS, AHCY, DHCR7, NUCB2, CYB5R3,
CALU, TWF2, CD46, GM2A, HSPD1, IFITM1, CSTA, CTSD, TMEM243, P4HA2, UAP1, LCN2, RARRES1, GLRX, SCD, SERPINH1, MGST3, TM9SF2, TSPAN3, LIPA, APOC1, SKP2, SDC2, EIF2S3, TMEM230,
KDELR3, MLEC, CRTAP, TUSC3, PDIA4, CCPG1, ARPP19, PERP, ATP2A2, RNF11, TBC1D16, TMEM14A, LAPTM4B, LITAF, IDH1, HSP90B1, B4GALT5, CTH, P4HA1, MAGT1, MARCKSL1, HEXB, S100P, GRN, EFCAB14,
P4HB, TBC1D4, FADS1, PI3, RPS6KA2, MAP2K6, LRP10, PHGDH, SLC2A10, SLC33A1, ITM2C, ATP1B3, DPYSL2, SRGN, PRKAR2B, SLC39A14, GOLM1, STT3A, PRDX1, CPT1A, CTSZ, FTH1, WIPI1, KAZN, PGD,
EMP2, DNAJB1, SDF2L1, SLC31A1, RALGDS, XBP1, DNASE1L1, IMPA2, LYZ, PDIA3, TBC1D9, TFDP1, FKBP1A, PIR, TXN, CSTB, RTN3, CREG1, FCGRT, COL6A1, GNAI2, BNIP3L, MSX1, DDIT4, VLDLR,
SLC1A5, PPP1R3C, SERINC5, SLC1A1, PDIA6, VAMP1, CBS, SLC7A11, CXCL6, FKBP1B, SARAF, ESYT1, MICB, VAT1, DNAJA1, ICMT, PCK2, MMP12, GALNT12, FCHSD2, MAT2A, TRAK2, RAB40B, STOM, UCHL1,
QPRT, TFRC, GGH, GLO1, IFITM2, COL3A1, ENO2, NDRG2, SST, CDKN1A, CEACAM7, RGS4, LGMN, DLK1, PLOD1, CTSL, HSPH1, S100A7, VKORC1, SPCS3, CTSB, ASNS, PRDX4

Set: Emetine
